CPC016 HT29 6H-aminopurvalanol a-10.0
Homo sapiens, Enrichr library LINCS L1000 Chem Pert

Set type: genes differentially expressed after treatment with a drug or compound
Resource: https://clue.io/

Up-regulated or higher (67):
ABI2 ACAA2 ADCY2 ADH5 AGER ALOX5AP ALPK1 ANGPT2 ASRGL1 ATN1 BCR C5 CACTIN CALY CAPG CCKAR CCND2 CCND3 CEP68 CLCN4 CLU COCH CRBN DDX28 EI24
ENDOU ENSA ENTREP3 FUBP1 GABRA3 GFAP GRIK1 IDH3A IL17RC INHBE IQCH ITCH JUN KCNMA1 KCNS3 MAP2K2 MNAT1 NBR1 NCR3 NR2E3 NR4A2 NRP1 NRXN2 ODR4 P2RY14
P2RY2 P4HA2 PPP1CA PROM1 PTMA PTPN13 PVR RAD50 RALB RBCK1 RTN3 SERPINA6 TAF1A TG WNT7A WSB2 ZFAND5

Down-regulated or lower (50):
ACOT13, ACOT7, ACTN4, AKR1C1, ANKRD36BP2, APC, ARHGAP15, ARTN, ASB1, ATP6V1D, AURKA, BAD, BTN3A1, C19orf53, C2CD2, CAMSAP1, CD47, CD84, CD86, CHD3, CHIC2, CHRNG, CTTN, DAG1, DAXX,
DEGS1, DSP, EGFR, ELK4, FGF18, FGFR2, GRK3, HNRNPH2, HROB, ICAM3, IFNA2, IFNA21, IGHM, IL1R1, MYL9, NGRN, PSME2, PTPRA, RPN1, STAT5B, TIMM17B, ZC2HC1C, ZNF79, ZNHIT3, ZNHIT6
